Organism: Homo sapiens
Source: Enrichr library LINCS L1000 Chem Pert Consensus Sigs
Set type: genes differentially expressed after treatment with a drug or compound
Resource: https://maayanlab.cloud/sigcom-lincs/#/Download

Up-regulated or higher (247):
LTBP3, LY6E, POLD1, CYP4B1, SHCBP1, SPEN, NFKB2, CKAP4, SRM, INPP5A, SCGB2A1, KCNN2, U2AF1, MLH1, SEMA4C, TGFB1, AMDHD2, NME4, SQLE, PAFAH1B1, RRS1, PFN2, SPARC, CDC25B, SRPX,
TRPS1, OAS3, IGSF3, SLC43A3, FADS1, GAPDH, AUTS2, UBE2E3, SLC7A11, BAD, PFKL, INHBB, FGB, GALNT6, FKBP1A, MAGEA6, FOXG1, GNAS, RPS6KA3, THBS2, MAGEA4, HIP1, OXTR, CRIP2, TM7SF2,
RAD51AP1, CD36, GPX3, FBXO5, FZD6, TTF2, G6PD, IRX5, PEG10, SCAP, VEGFB, CCDC28B, ACKR1, LRP12, SOX12, PRPF6, SLC1A5, KCTD12, SDC4, ZBTB18, FANCI, ZNF91, RBCK1, KLK2, PCP4,
GRB14, MSMB, SLC2A4RG, LILRA4, CNN1, AKR1C1, SESN1, DES, PLIN1, SMTN, STK10, TRIP13, NOP56, EPHX1, CBS, SCGB1D2, DDX3Y, SRSF1, LRP8, E2F2, CDC45, FLNA, DICER1, PLCXD1, TUBG1,
UBFD1, MAGEA3, CARMIL1, GINS2, EIF1AY, DSP, AURKB, ERBB2, HOOK2, NSDHL, PPP1R14B, PAEP, PRAME, IRF7, MX2, ALDOA, ACAT2, AGR2, EGLN3, IRAK1, SLC6A8, HELLS, ERBB4, GPER1, ADCY1,
TNS1, RPS4Y1, FASN, CDC42BPB, NR2F6, GNAI1, POLG2, FHOD3, SLC39A4, SH2B3, PDLIM7, ATP2B1, CNOT3, TIAM1, IER5, LSS, VASH1, FARP1, CANT1, RFNG, ELOVL4, NQO1, RBM42, PIK3CA, GINS1,
HPGD, CADM1, CELSR1, CDH2, USP13, CKB, KIF11, SHC1, AZGP1, CHEK1, CDC25C, ITGA3, AKR1C3, PDZK1, GTSE1, DIDO1, ODC1, SYNM, LDOC1, KIF23, LDB3, SERPINF1, LPL, ATAD2, EHBP1L1,
PHACTR4, BCAM, HNRNPD, PPP1R3C, KIF14, AQP1, FADS2, DPYSL3, GPR183, ZNF512B, POSTN, SAC3D1, FABP4, DSCC1, PLXNA1, CENPB, PCOLCE2, KDM5D, PLEC, PAK2, PTP4A3, GPX4, SCD, EFR3A, RUBCN,
BRIP1, NPR1, OSBPL11, HACD1, PCNT, DEGS1, LRP5, IFRD2, EXT1, PBX3, SNRPB, HOMER1, TES, UBE2G2, PCNA, ADIPOQ, TUBD1, ARPP19, TGFBR3, CALML5, MYH10, DHCR7, PRPF4, CST3, IL1RAP,
COL15A1, PLCB1, TYRP1, PIP, MRTFB, TWIST1, MUC16, PNMA1, ZW10, FLG, MGAT4B, VPS72, NKX3-1, FHL1, COG7, RAB4A, MCM10, SLC25A1, ORC1, AKR1C2, USP7, PPP4C

Down-regulated or lower (246):
ABCA8, ABL1, ADM, AGA, AHCYL2, AKAP12, AKR1B1, ALDH1A1, ALDH1A2, ALDH1A3, ASS1, ATF3, AZU1, BANK1, BASP1, BPI, C1R, C1S, C3, C4BPA, CASP10, CASP7, CAST, CCL4, CCN1,
CCN2, CD38, CD40, CD55, CD69, CD8A, CDC20, CDK14, CEACAM6, CEACAM7, CFI, CHI3L1, CIAO3, CLC, CLCA4, CLEC2B, CLU, CNOT4, CRISP3, CSGALNACT1, CST7, CTSG, CTSO, CXCL1, CXCL5,
CXCL6, CXCL8, DDIT3, DEFA4, DHRS9, DMBT1, DSG3, DUOX2, ECM2, EDN3, EFEMP1, ELANE, ELL2, EMP1, F2RL1, F3, FAIM, FCER1G, FCGR3B, FKBP11, FNDC3A, FPR1, FRZB, GABARAPL1, GALNT1,
GAS1, GAS7, GBP1, GBP2, GCNT3, GLIPR1, GLUL, GNLY, GPA33, GPATCH8, GPRC5A, GSDMB, GZMA, GZMH, HBB, HEPH, HERPUD1, HLA-DOB, HLA-DQA1, HMGB2, HOPX, HSD11B1, IFITM1, IFITM2, IFITM3,
IGBP1, IRF1, IRF6, ISG20, ISLR, ITPR3, JCHAIN, KLRD1, KLRK1, KRT17, KRT6B, LCN2, LGR5, LIMA1, LMO2, LOXL2, LTA4H, LTF, LXN, LY75, LY96, MAB21L2, MAFB, MAFF, MAN1C1,
MAP2K5, MAPK10, MCL1, MET, METRN, MMP12, MMP7, MSX1, MT1E, MT1F, MT1G, MT1H, MT1HL1, MT1M, MT1X, MT2A, NAMPT, NCK1, NEFM, NID2, NNMT, NR3C1, NR3C2, NRN1, NUDT9,
NUPR1, NUSAP1, OLFM4, OLFML2A, OSBPL3, OXA1L, P2RX5, PADI2, PCSK1, PDE1A, PDGFD, PDGFRA, PDZD8, PDZK1IP1, PGBD5, PHLDA1, PI3, PLAAT4, PLAT, PLAU, PLAUR, PLBD1, PLSCR4, POU2AF1, PPBP,
PRF1, PRKACB, PRKCH, PTCH1, PTGDS, PTPRD, PTPRN2, PXDN, RAB9A, RARRES1, RASGRP1, RBM34, RBP1, RCAN1, RCBTB2, REG1A, REG1B, RGS4, RNASE1, RND3, S100A12, S100A7, S100A8, S100A9, S100P,
SAT1, SCG5, SCPEP1, SEL1L3, SELENBP1, SELENOP, SERPINB1, SFRP4, SIK1, SLC1A1, SLC25A14, SLC26A3, SLC2A10, SLC2A5, SLC4A4, SLC6A14, SLC75A1, SLPI, SMAGP, SMARCA2, SNAP25, SORBS2, SPINK4, SRGN, STK17A,
STMN2, STOM, STS, SV2C, TAC1, TARP, TCF7L2, TCIM, TCN1, TFPI, TLR4, TM4SF1, TMEM176A, TMEM176B, TMEM45A, TMPRSS2, TMT1A, TPK1, TXNIP, VSNL1, ZBTB20

Gene set: Propafenone
